phenacetin-2471
Homo sapiens, Harmonizome dataset CMAP Signatures of Differentially Expressed Genes for Small Molecules

Set type: small molecule perturbation
Association: gene-small molecule associations by differential expression of gene following small molecule perturbation
Measurement: gene expression by microarray

Increased expression (99):
ABCD1 ABLIM1 ACO2 APOC4 ARHGAP44 ATP13A2 BMP7 C1orf105 CARD10 CBX8 CCDC57 CCDC71 CEACAM5 CNN1 COL9A3 COLQ CPN2 CPNE7 CRABP2 CREM CRYGD DGCR5 EHD3 FCMR FGL1
FLOT1 GABRB2 GATA3 GJA4 GRIK5 H4C1 HECW1 HFE HOXA7 IFNA17 IGLL3P ING1 JAK3 KCNA5 KCNS1 KIF3A KIR2DS1 KRT8 KSR1 LAMP3 LENEP LIMK1 LOXL3 LTBP1 MFAP3L
MICAL2 MYOZ3 NDST1 NFKBIB NINJ2 NPR1 OLFM1 PDE4D PDE4DIP PDIA2 PER3 PLA2G2A PLA2G3 PLAAT2 POLR2L PRB1 PRELP PTCRA PTPRG RAB11B RAB6B RANBP3 RAPGEF4 RTEL1 SCN5A
SEMA6D SEZ6L2 SHANK2 SHMT1 SLC7A9 SNAPC2 SNAPC5 SPTBN5 SRC STUM SV2B TEF TJP3 TK2 TRBC1 TRPC3 TRPM1 TTN VPS45 WFDC8 WNT16 WRAP53 ZBTB25 ZNF639

Decreased expression (99):
- DNAJB2 (DnaJ heat shock protein family (Hsp40) member B2)
- HROB (homologous recombination factor with OB-fold)
- DPEP2 (dipeptidase 2)
- LTBP3 (latent transforming growth factor beta binding protein 3)
- HPSE (heparanase)
- TYW2 (tRNA wybutosine-synthesizing protein 2)
- STK4 (serine/threonine kinase 4)
- AIM2 (absent in melanoma 2)
- TSPAN13 (tetraspanin 13)
- PHACTR1 (phosphatase and actin regulator 1)
- IRF2 (interferon regulatory factor 2)
- DNAJC3 (DnaJ heat shock protein family (Hsp40) member C3)
- CAPN5 (calpain 5)
- RFXAP (regulatory factor X associated protein)
- NSUN6 (NOP2/Sun RNA methyltransferase 6)
- PLA2G15 (phospholipase A2 group XV)
- INO80D (INO80 complex subunit D)
- ZNF747 (zinc finger protein 747)
- GPR27 (G protein-coupled receptor 27)
- ZNF480 (zinc finger protein 480)
- SCRN3 (secernin 3)
- ACP3 (acid phosphatase 3)
- TRPV6 (transient receptor potential cation channel subfamily V member 6)
- H2BC10 (H2B clustered histone 10)
- AGPAT3 (1-acylglycerol-3-phosphate O-acyltransferase 3)
- ZC3H3 (zinc finger CCCH-type containing 3)
- MBTPS2 (membrane bound transcription factor peptidase, site 2)
- GATC (glutamyl-tRNA amidotransferase subunit C)
- PPDPF (pancreatic progenitor cell differentiation and proliferation factor)
- LY6G6C (lymphocyte antigen 6 family member G6C)
- BNC2 (basonuclin zinc finger protein 2)
- PTCD1 (pentatricopeptide repeat domain 1)
- ICAM5 (intercellular adhesion molecule 5)
- CYP2W1 (cytochrome P450 family 2 subfamily W member 1)
- CDCP1 (CUB domain containing protein 1)
- TGFBRAP1 (transforming growth factor beta receptor associated protein 1)
- SLC7A2 (solute carrier family 7 member 2)
- NFE2L3 (NFE2 like bZIP transcription factor 3)
- FBXO31 (F-box protein 31)
- ANXA2P2 (annexin A2 pseudogene 2)
- STBD1 (starch binding domain 1)
- AXIN1 (axin 1)
- SKI (SKI proto-oncogene)
- LMTK1 (lemur tail kinase 1)
- NXPE3 (neurexophilin and PC-esterase domain family member 3)
- KCNA3 (potassium voltage-gated channel subfamily A member 3)
- LATS1 (large tumor suppressor kinase 1)
- TNFSF4 (TNF superfamily member 4)
- APOBEC1 (apolipoprotein B mRNA editing enzyme catalytic subunit 1)
- ARMC6 (armadillo repeat containing 6)
- RIGI (RNA sensor RIG-I)
- ENTPD7 (ectonucleoside triphosphate diphosphohydrolase 7)
- AHR (aryl hydrocarbon receptor)
- FGL2 (fibrinogen like 2)
- UNC119 (unc-119 lipid binding chaperone)
- BGLAP (bone gamma-carboxyglutamate protein)
- TEDC2 (tubulin epsilon and delta complex 2)
- RNF122 (ring finger protein 122)
- ZNF10 (zinc finger protein 10)
- IP6K1 (inositol hexakisphosphate kinase 1)
- KLK5 (kallikrein related peptidase 5)
- TNFRSF10D (TNF receptor superfamily member 10d)
- ODF2 (outer dense fiber of sperm tails 2)
- AEN (apoptosis enhancing nuclease)
- POLR1F (RNA polymerase I subunit F)
- MDM4 (MDM4 regulator of p53)
- FOXN2 (forkhead box N2)
- NCS1 (neuronal calcium sensor 1)
- SOX12 (SRY-box transcription factor 12)
- CHST7 (carbohydrate sulfotransferase 7)
- SGTA (small glutamine rich tetratricopeptide repeat co-chaperone alpha)
- APBB1IP (amyloid beta precursor protein binding family B member 1 interacting protein)
- DBR1 (debranching RNA lariats 1)
- TNFRSF12A (TNF receptor superfamily member 12A)
- MRAS (muscle RAS oncogene homolog)
- ERO1B (endoplasmic reticulum oxidoreductase 1 beta)
- GABPA (GA binding protein transcription factor subunit alpha)
- CCDC186 (coiled-coil domain containing 186)
- RETN (resistin)
- STX11 (syntaxin 11)
- SLC25A23 (solute carrier family 25 member 23)
- THEM6 (thioesterase superfamily member 6)
- CHM (CHM Rab escort protein)
- AP5S1 (adaptor related protein complex 5 subunit sigma 1)
- PTAFR (platelet activating factor receptor)
- PDP1 (pyruvate dehydrogenase phosphatase catalytic subunit 1)
- TXLNG (taxilin gamma)
- PRR7 (proline rich 7, synaptic)
- ZDHHC11 (zDHHC palmitoyltransferase 11)
- LMAN1 (lectin, mannose binding 1)
- R3HCC1L (R3H domain and coiled-coil containing 1 like)
- ZNF350 (zinc finger protein 350)
- ASGR2 (asialoglycoprotein receptor 2)
- KCTD20 (potassium channel tetramerization domain containing 20)
- ERN2 (endoplasmic reticulum to nucleus signaling 2)
- STAG3L4 (STAG3 cohesin complex component like 4 (pseudogene))
- PRR14L (proline rich 14 like)
- MC1R (melanocortin 1 receptor)
- FAAP100 (FA core complex associated protein 100)
